CPC014 HA1E 6H-hy-11005-10.0
Homo sapiens, Enrichr library LINCS L1000 Chem Pert

Set type: genes differentially expressed after treatment with a drug or compound
Resource: https://clue.io/

Up-regulated or higher (54):
- MPP3 (MAGUK p55 scaffold protein 3)
- CRK (CRK proto-oncogene, adaptor protein)
- AASS (aminoadipate-semialdehyde synthase)
- CHML (CHM like Rab escort protein)
- C1orf56 (chromosome 1 open reading frame 56)
- IFT122 (intraflagellar transport 122)
- EHD2 (EH domain containing 2)
- EPS15 (epidermal growth factor receptor pathway substrate 15)
- PGRMC1 (progesterone receptor membrane component 1)
- PAX4 (paired box 4)
- DCAF11 (DDB1 and CUL4 associated factor 11)
- CCNC (cyclin C)
- KATNA1 (katanin catalytic subunit A1)
- ITCH (itchy E3 ubiquitin protein ligase)
- HUS1 (HUS1 checkpoint clamp component)
- RRAGA (Ras related GTP binding A)
- DYNC1LI2 (dynein cytoplasmic 1 light intermediate chain 2)
- IQCH (IQ motif containing H)
- PLCE1 (phospholipase C epsilon 1)
- DTNA (dystrobrevin alpha)
- APEH (acylaminoacyl-peptide hydrolase)
- DDX28 (DEAD-box helicase 28)
- CCND2 (cyclin D2)
- WASHC3 (WASH complex subunit 3)
- CDH3 (cadherin 3)
- TNFAIP8 (TNF alpha induced protein 8)
- TRIM13 (tripartite motif containing 13)
- KLHL26 (kelch like family member 26)
- GPRASP3 (G protein-coupled receptor associated sorting protein family member 3)
- IPO9 (importin 9)
- KCND3 (potassium voltage-gated channel subfamily D member 3)
- KIF1C (kinesin family member 1C)
- CEP76 (centrosomal protein 76)
- FASTKD1 (FASTK mitochondrial RNA regulator 1)
- AMDHD2 (amidohydrolase domain containing 2)
- CPD (carboxypeptidase D)
- OTOF (otoferlin)
- MIS18A (MIS18 kinetochore protein A)
- FAM234B (family with sequence similarity 234 member B)
- HUNK (hormonally up-regulated Neu-associated kinase)
- ADH5 (alcohol dehydrogenase 5 (class III), chi polypeptide)
- PIGH (phosphatidylinositol glycan anchor biosynthesis class H)
- TRAM2 (translocation associated membrane protein 2)
- TLCD3A (TLC domain containing 3A)
- HAVCR1 (hepatitis A virus cellular receptor 1)
- EBF2 (EBF transcription factor 2)
- PRDM5 (PR/SET domain 5)
- MAP3K3 (mitogen-activated protein kinase kinase kinase 3)
- C5 (complement C5)
- NCOA3 (nuclear receptor coactivator 3)
- TBC1D1 (TBC1 domain family member 1)
- ANK2 (ankyrin 2)
- NRP1 (neuropilin 1)
- PTK2B (protein tyrosine kinase 2 beta)

Down-regulated or lower (57):
AOX1, CREBZF, CLEC1B, RTN2, ABCC3, RFX5, ACYP2, CDK9, BEX4, CD28, MELK, CEBPD, CD24, CCDC86, CCL5, NRCAM, CEACAM5, ADM, HLA-DMA, CLPP, IL13RA1, EFCAB11, SH3BP5, CEP43, EML3,
ARF1, FST, IL1B, H2BC8, APIP, PLA2G15, HPRT1, ANKRA2, BABAM2, ATF7IP, DDX19A, MAP4K4, CTBP2, CENPC, ACKR2, EPAS1, CAPNS1, RPS6KA1, DCP1A, LINC01565, MLLT11, NR2C2, CAPRIN1, TRIB1, ALDOA,
ABCA2, AP1M2, ALDH9A1, BCAT2, EVA1B, GET1, GAR1
